# TNC

Organism: Homo sapiens
Source: Harmonizome dataset LINCS L1000 CMAP CRISPR Knockout Consensus Signatures
Set type: gene perturbation
Association: gene-gene associations by differential expression of gene A following perturbation of gene B
Measurement: gene expression by L1000 assay

tenascin C. This gene encodes an extracellular matrix protein with a spatially and temporally restricted tissue distribution. This protein is homohexameric with disulfide-linked subunits, and contains multiple EGF-like and fibronectin type-III domains. It is implicated in guidance of migrating neurons as well as axons during development, synaptic plasticity, and neuronal regeneration. [provided by RefSeq, Jul 2011] (NCBI Entrez Gene Database, 3371)

Increased expression (250):
ANXA1, ARID4A, LGALS13, TSPAN8, FABP7, GATM, FABP5, CA2, PI3, RARRES1, MGP, S100A10, KRT13, ADD3, ATP1A2, SERPINB1, MALL, SLC4A4, PDE4B, PHLDA1, CAV2, LGALS3, F2RL1, TSPAN7, ADM,
CXCL8, CLCA4, BBOX1, ID3, NHERF1, NPTX2, RPS4Y1, ARHGDIB, LCN2, ATF3, CLDND1, BIRC3, ITGA6, TM4SF1, TTN, TMEM38B, ANXA2P2, ADIRF, ANXA2, PSAT1, CFI, MEN1, CNTN1, PLSCR1, GNAQ,
MDFIC, PLSCR4, KRT19, OLFM4, FCGBP, NID2, PKP2, SERPINB9, MSN, LXN, EZR, ARHGAP29, RMND1, RCAN1, CXCL5, CRYAB, GPA33, GOLT1B, SPRR3, LY6D, SATB2, AGT, DCK, P3H2, ACAT2,
PSMD10, PMP2, LASP1, ME2, MT1M, PRRG1, CBFB, CNN3, CCNA2, KHDRBS3, YWHAE, TGFBR2, SET, RGCC, EXOC5, FSTL1, GLDC, FZD6, DUOX2, MYBPC1, SLC35A5, MATN2, SLC35A3, JPT1, TBL1XR1,
MYOF, RNF14, ID2, DHRS2, CRYBG1, TPK1, S100A7, ELOVL2, DCPH1, FRZB, CAPRIN1, EFEMP1, ATG3, KRT15, RHOB, PTTG1IP, ALDH1A1, STEAP1, PTBP3, DHRS9, XPO7, ABCG2, LHFPL6, IGFBP4, GPM6B,
SERPINB4, TAF9B, FGFR3, CYB5R4, WWTR1, CDH3, MTERF3, COMMD10, AGA, DHRS3, APOLD1, HBB, EEF1A2, TGIF1, TRAM1, DMAC2L, KCNJ16, RRAD, SERPINB3, AZIN1, ZDHHC6, MET, GLOD4, CRYZ, CAV1,
MAL, TMEM176A, G0S2, STOM, UBE2A, RIDA, IL6ST, MT1E, SUMO3, AKR1B10, NCK1, MMD, GALC, SPC25, COL6A2, FAM107A, NDC1, RAPGEF5, IGFBP5, CDC42, YTHDF1, S100B, DLAT, NLRP2, GLUD2,
DHCR24, CCDC68, DSG3, CTNNAL1, RNF128, ITM2C, TADA2A, CASP7, CHMP2B, GPRC5A, CXCL6, SLC16A4, CCN2, ATG5, MYO1B, TMOD3, TFRC, GAP43, DNAJB4, SYBU, PCTP, FERMT1, B4GALT6, DCHS1, DCTN4,
KLHL7, TMEM135, HEY1, DDX21, POT1, CEACAM7, NES, PALS1, CNOT4, MMP12, POLR3G, SELENOW, F3, STMN2, TCEA1, MUC4, POLE2, NNMT, FXYD5, PLPBP, HMGB2, SERPINB5, ITM2A, COMMD8, RBBP4,
AUH, CHEK1, CYBA, LRP4, SRPX2, PLS3, FAT4, BPGM, MYOM2, PEX3, HHEX, KLHL41, SMOX, TFDP1, ITSN1, CMAS, MRPL18, TBP, IFNGR1, S100P, TRH, PITX1, CALML4, YWHAZ, NUP37

Decreased expression (250):
GNAS, AMIGO2, PCP4, ISG15, DEGS1, GPNMB, SIDT2, IFI6, MFAP5, SEMA3C, TIMM22, BAD, DSP, PRKCZ, CKAP4, NVL, CTSK, MICAL2, MX2, ABCG1, BRD4, BST2, ESR1, GOLGA8A, SNX11,
NFATC3, QPCT, RBPJ, COL4A5, LDOC1, EMX2, TOX3, KRT7, ANO10, IL6R, CDIPT, ENC1, NUAK1, TM7SF2, CD36, CBX6, MEIS1, AKR1C2, F5, TIMP1, CYFIP2, OAS2, THBS3, NOTCH1, PIP,
PRAME, IFI44L, OSBPL10, MAF, LRP5, MXRA7, FTH1, NUPR1, NFAT5, JMJD6, ATP6V0E2, IFIH1, SERPINF1, USP7, HERC6, SEPHS2, PRSS8, CCL5, STK26, XIC, RBCK1, IL1B, LTBP2, PON3, CLGN,
COL9A2, PHACTR2, AKAP8L, EPCAM, MLPH, CPS1, POLG2, SMAD7, ZNF91, IFIT1, BRD2, INPP5A, NBPF10, NXN, CEL, SEMA4C, CYP1B1, SFTPA2, DACH1, BCHE, CXCL10, PLCB3, CXCL9, ACADVL, PRSS21,
EHMT2, FIS1, ADAMDEC1, KCNS3, TUFT1, CCNB1, POLR1D, INPPL1, CLDN3, RXRA, CCDC85B, OAS3, USP18, CUX1, KLF5, PDPK1, PIK3R1, ZNF395, NISCH, IRS2, SMTN, KMT5B, MICALL1, HOOK2, FZD2,
PLD3, MX1, ICA1, SFTPB, LMNA, ORAI3, COL7A1, CXCL13, VPS51, ZSWIM8, TNFRSF10B, PRKRIP1, INTS6, PBXIP1, P4HTM, PTK2, COL4A6, CLIC3, AKR7A2, CAMKK2, GALNT11, USP47, LY6E, SH3GLB2, F13A1,
IGFBP2, B4GALT3, MVP, ABCA2, RUBCN, CCR1, ACTN1, RBL2, FKBP2, PLEKHB1, LPCAT1, CCL8, OAS1, CDC42EP3, TRPS1, EML3, SOCS1, PTP4A3, CTSF, SH3BGRL, PLXNA1, SIKE1, USP21, CCNE1, MMP2,
GNA15, ZCCHC2, TFAP2A, SETD5, ARAP1, DNAJC4, MGRN1, XAF1, CNNM3, VASP, HLA-DQA1, STK39, VPS37C, SEZ6L2, TMPRSS4, HNMT, WASL, WT1, CLCN7, SYNGR3, ACSL1, VKORC1, ARNT2, TBL1X, LSR,
GNA11, COMP, GANAB, PIK3CD, AKR1C1, TDO2, MARK2, EFNB2, PLXNB1, ZFP36L1, ANKRD11, DVL1, MAP7, PGAP6, INTS3, LRBA, TRAF5, KAT6A, CSK, ITGBL1, FAM8A1, PKD2, PPL, RNF167, FAM30A,
SPOCK1, TXLNA, G6PD, APOL1, SFXN3, PDLIM7, CSNK1E, ROGDI, VGLL4, EFNB3, PI4KB, SMARCA4, TIMP3, CCN3, MYH9, DPT, ZNF331, MORC2, ATG4B, TESC, EIF4G3, SLC2A6, TGFB1I1, ITGAM, TMEM63A

Link: https://ncbi.nlm.nih.gov/gene/3371
